Organism: Homo sapiens
Source: Harmonizome dataset LINCS L1000 CMAP Chemical Perturbation Consensus Signatures
Set type: small molecule perturbation
Association: gene-small molecule associations by differential expression of gene following small molecule perturbation
Measurement: gene expression by L1000 assay

Increased expression (230):
SLC26A10P, NINL, CSGALNACT1, RAMP1, BMP8A, SH2D1A, DPP6, TSNAXIP1, HOXD11, MNX1, H2AC25, GLUL, PCSK1N, DEXI, CBFA2T2, RETREG1, PMM1, GALNT12, TTLL3, FOXG1, HOXD10, NMB, EFHC2, BBOF1, CEP290,
RHPN1-AS1, ST13, SULT1A1, MST1, CLDN7, MEPE, HIRA, ATP4B, GCHFR, ABCG2, ALPG, CCT8L2, GMCL1, LGALS3, FAM120C, EEF1AKMT3, RIBC2, CEBPD, RSPH14, LZTFL1, PDE8B, UFD1, ACTL8, OAZ2, SPAG11B,
PMS2P3, UCHL1, POLE, IBSP, SOD1, MYO5C, ST14, PIP5K1A, CRYL1, MAGEB2, GOLGA7, ADCY6, DLX5, CFAP45, DENND4C, LRRC23, GPR132, CLDN15, DEF8, IFT52, P2RX2, MGST3, RNASEL, SULT1A2, HGSNAT,
DUSP8, LUC7L, NPL, MTCH2, LOC155060, KDM7A, PTPRM, RAG1, FUCA1, FGFR3, H2BC13, MLXIP, HTR2B, DNAAF1, ID2, ATP1B3, HMGN1, PLCG1, DNTT, FOXC1, PARD6A, ACOT11, SEMA6C, GUK1, SPA17,
PDE9A, SERTAD3, DTX3, MERTK, MYBPC3, CTDSP2, AGBL2, ZFYVE21, RAB31, DCTN2, NEDD8, HIF3A, SPEG, OAT, ZNF75D, PLTP, CA8, HOXA11, ZBTB14, S100P, BCORL1, PLN, MARCHF2, SMOX, APBA2,
H2AC8, TFDP2, ATP5MG, CD1E, GALNS, DIP2C, CALU, TGDS, CACNA1H, ATP4A, AGPAT3, CPVL, ASIC4, POM121L9P, AGAP2, STAG3, SPP1, SIAH2, FURIN, PGM5, ING4, ZBTB25, EGLN1, RETSAT, UCKL1,
IRF5, CRYBB2, LRRFIP2, UEVLD, MSX1, PAX9, GID8, CD9, SPACA9, TRNAU1AP, NCAM1, GDE1, MIS18A, APOE, REPS1, CHAF1B, TSPOAP1, CREBZF, PCBP3, CBY1, ZNF516, TMEM242, SLC6A8, SLC5A2, CTSB,
DYRK4, ZNF280A, NCAPH, TUBA4B, CTNNBIP1, CCNO, ELANE, MS4A3, DYNC1I1, TMED3, ZNF273, GPRIN2, NRN1, DIXDC1, ZDHHC14, CYBRD1, DBF4, GDF9, GGA2, ATP5MF, TRAPPC9, CIDEC, MGAT4A, SLC25A36, ACP5,
FOXJ1, HPCAL1, KIF5C, ZNF771, MRPL40, NSUN3, MXI1, SAXO6, RNF123, POLR2J, HOXA1, TEKT2, NXPH4, FUT9, ETHE1, RNF14, WRAP73, CD1B, FAM153A, TMEM134, TRMU, H1-0, ADRB3, GPX7, IFT56,
BAIAP3, FCGRT, LSM14B, CD5, GIT1

Decreased expression (248):
IL36G, ASCC3, IL37, CFB, PIP, HECW1, GNAT2, EIF4G2, PHF24, TBCB, AVL9, FLOT1, IFNA6, GALNT10, PLK2, CCDC198, IMPG1, CNTNAP2, TCHH, ALDH7A1, KLK7, ITGA4, SLC34A2, SH2D3C, CMA1,
IL20RA, SCGB2A2, DEFB4A, SARS1, WWP1, RSF1, CAPZA1, KCNB2, KRT14, GLRA3, STK10, PPEF1, ZNF217, UBE3B, RUNX1T1, ANKRD27, AGTR1, DUSP6, KLK6, SLC17A1, KCNK15, PSMC5, CER1, FUT1, PMCHL1,
KCNH6, HNRNPAB, HRC, CYSLTR1, MACF1, LCE2B, RTN2, ANXA9, RAP1GDS1, EXOSC1, SLAMF7, ATP1B4, AZGP1, RCAN2, AGL, DPYS, PTGER2, LRTM1, RALGPS2, FRMPD1, CELF2, FLRT3, DYNC1LI1, HNRNPA2B1, MYH8,
TEC, ARSJ, ALG8, FAM30A, YIPF4, KCNV1, LILRA1, PANX1, PDE12, PIEZO2, DSC1, RNF220, PLXNC1, SNTB1, HSD17B8, KNL1, HTR1F, FTO, RAP1A, KRT23, SCN11A, KRTAP1-1, KRT75, PTH2R, AMOTL2,
HTR2C, SPAG7, KCNJ2, PMCH, ABCA12, GRM8, NOL10, PSTPIP2, TRPC3, SEC24C, TRIM22, GTF2F2, CYP3A7, INSL3, WDR3, ERAP1, HNRNPU, SH3TC2, KARS1, THSD4, IL36RN, ZNF146, FKTN, DDX11, FBXW2,
SLC9A7, SEH1L, RORB, BRMS1, NR4A2, LY6G6C, LIG3, BPNT1, MYH3, MARCKS, TIMM23, KLK8, ATXN3L, CRNKL1, DPP4, TTPA, PTPRG, MMP10, PSG3, LPAL2, WDR7, ACADL, RPS27L, VGLL3, HNRNPH3,
ZNF81, FTSJ1, OGFOD1, ANGPTL3, WSB2, SLC39A8, RBM8A, ACOXL, UNC93A, H3-4, KRT12, TIMP1, CNPY3, TSLIG3A, SV2C, MTRR, ELAC2, COX10, PRKAR1A, MYBPC2, PEX5L, CRHBP, KHDRBS2, OPA3, GUCY1A2,
TEAD4, TLR2, RPS6KC1, IL3, CCDC22, CD19, SLC5A1, SLC38A4, ATP6V1B1, ACTA1, NUP88, DHCR24, HARS1, ABCE1, AADAC, MICU1, KDR, SULT1C2, SUPV3L1, C5, OXTR, KLKB1, CDK14, FEZF2, DRAM1,
APOBEC3A, CNGB1, F13B, ARAF, ERC1, LRRC8D, CMKLR2, RAD21L1, MORC1, STX6, SCN9A, PCNA, PTPRA, CALB1, SKIC3, FOSB, NEUROD4, GAS2, TRIAP1, KRTAP9-9, RAB17, H2BC14, ADGRA2, CD226, PSG1,
PTP4A2, ZFR2, IFITM2, CPB1, PRKCI, SNHG3, SRD5A1, PNPO, RPH3A, TRA2B, TNNI1, CX3CR1, SELL, CARD9, UGT2B4, GALNT6, CPEB3, PPP1R11, CSN2, SLITRK5, FETUB, SCNN1A, SRR

Gene list: BRD-K92479346
